Set: TGFBR3
Species: Homo sapiens
Database: Harmonizome dataset LINCS L1000 CMAP CRISPR Knockout Consensus Signatures
Description: transforming growth factor, beta receptor III. This locus encodes the transforming growth factor (TGF)-beta type III receptor. The encoded receptor is a membrane proteoglycan that often functions as a co-receptor with other TGF-beta receptor superfamily members. Ectodomain shedding produces soluble TGFBR3, which may inhibit TGFB signaling. Decreased expression of this receptor has been observed in various cancers. Alternatively spliced transcript variants encoding different isoforms have been identified for this gene.[provided by RefSeq, Sep 2010] (NCBI Entrez Gene Database, 7049)
Link: https://ncbi.nlm.nih.gov/gene/7049
Set type: gene perturbation
Association: gene-gene associations by differential expression of gene A following perturbation of gene B
Measurement: gene expression by L1000 assay

Increased expression (250):
RPS4Y1 CASP10 NELL2 EIF1AY TUBB2A CEACAM5 MMP12 NTS NAT1 CCNB1 CLCA1 TNNT1 TMSB15A SUB1 IGFBP2 MDFIC STEAP1 SKIC8 SRC CANT1 GLO1 TBC1D31 NUDT11 GJA1 SLC16A1
CD99 LSM2 TMEM14A ENPP2 PLGRKT DCXR TCTA LGALS13 SELENBP1 ECI2 TFF1 CHKB SERPINF1 TSPAN6 NPM3 AKR7A3 SORD HNMT PLA2G2A LGALS4 CCK FAM3C HLA-DQA1 TMC5 SLC6A8
ADORA2B KDM5D KIF20A DUOX2 DPYD TMEM14B CD320 GSTT1 SPON2 GNLY SELENOP FCGBP SIRT3 TMEM158 MUC2 IDO1 PTGER4 ACP5 RGS10 HS2ST1 NQO2 FZD5 TSPAN7 IMPA2 GCLC
CALML4 GTPBP8 FABP1 SCNN1A SUCLG2 ATP10B SPINK4 STAT4 JPT1 HPRT1 SERPINB6 DLEU1 CEP15 PHLDA2 SLC25A11 MSMB IL2RG CD2 BCHE NEK2 DPYSL3 NID1 PDSS1 SDHD ACTL6A
ACTC1 NKX3-1 NDNF HEPH TRIP13 CCNA2 PFN1 SUCLA2 CD38 FBP1 LSM5 ANPEP ADAMDEC1 MAOA DCUN1D4 NDC80 MAP2K6 ABCG2 CASP1 AKR7A2 AMD1 BIRC5 ACSL5 RPS6KA1 MARCKSL1
NIPSNAP2 TMEM38B CETN2 RNASEH2A PRDX4 TPM4 MMP10 TSPAN8 MICU2 TFPI PEX2 RLN1 ANG PIMREG MUC5B CTNNB1 EFNB3 SLC25A24 DHRS11 SDHAF3 TDP2 CCL5 CLIC1 CRYBG1 UFM1
PAK1 DLGAP5 HOPX MLF1 IL27RA DDX3Y SLAMF7 NUDT21 ARFGAP3 NAGA DLK1 AGPAT1 HSD11B2 PLS3 RAMP1 RTN1 SPON1 PALLD ALDH5A1 SIGIRR AKAP7 TMPRSS2 DEFA5 GCNT3 BPHL
ARG2 MFNG MAD2L1 RNF5 BAG3 HMGN4 IQGAP2 GMDS AOC1 CRYM ESR1 ALDH1A2 NPR3 COL6A3 S100A10 PRDX3 GPA33 OIP5 PID1 COPS4 MME VEGFA SLC25A15 IL10RB BCL7C
CD3E UAP1 PSMA2 DMBT1 MRPS10 PIGR HOXB2 CDH17 C1QBP PSMA1 PSMB3 COX16 SPINK2 GCHFR PCSK1 DEFA6 MTMR11 APOO ANKS1B RFC3 SLC30A9 FOXA1 CREB3L1 MCTP1 COQ2
DNAJC12 ASF1B THAP12 GREB1 UQCRC2 KRT20 SGPP1 MRPS18A RIMS3 C1QB ERLIN2 ACP3 SPC25 LMNB1 TFDP1 CASP8 IFITM1 GIMAP4 CA11 ADAM28 TIPRL TMEM106C SIVA1 KRT19 PAK1IP1

Decreased expression (250):
LTF, HSPA1A, CRISP3, ANXA3, MS4A3, ELANE, SLPI, GOLGA8A, DEFA4, CTSG, KRT7, S100A8, CEACAM8, MPO, S100A12, NEAT1, BPI, RRAGD, XIC, PRG2, S100A9, KRT23, PERP, CRYAB, ARG1,
OXA1L, DDX42, MX1, PLAAT3, TFPI2, ACSL1, GNAS, EGR1, CAMP, DNAJA3, CALML5, ALOX5, MGLL, DHRS2, SGCE, RFTN1, PNN, LYST, CAPN3, AZU1, RASSF2, PROM1, PAX5, G0S2, SERPINB2,
SGK1, MAP7, STK10, RELN, L1CAM, TACSTD2, NPIPA1, UCHL1, PILRB, DDIT3, KRT14, PKD1P1, GPX3, MIR22HG, GNG11, COL9A3, SFRP1, CDV3, ALDH8A1, CDKN1A, ATP9A, SCGB2A1, DTX4, MMP8, RET,
ST3GAL5, BICC1, FLRT3, CADM1, SYNE3, H1-0, BAZ2B, CTSA, DDX21, CITED2, TRIM29, PFKFB3, CST6, MAP1LC3B, GALNT14, RNASE3, DEFB1, PEG10, TSPYL5, OXTR, ARID4A, MNDA, IRS2, RGS1, CYB5R2,
ANKRD11, HSPA6, ADIRF, IGF2BP3, MYO6, SLC18A1, MBD2, LIMCH1, FOXC1, MFAP3L, ITSN2, ARHGAP29, EREG, RPL10, IGHMBP2, ZIC1, ATF3, GOLGA4, KCNJ16, VTCN1, CLC, POU2AF1, CLU, HMOX1, P4HA2,
NT5E, RRP12, CCNL2, YTHDF1, GADD45A, ADM, NR4A2, DNAJC6, GRN, CACNA1D, TAC1, AKAP9, IL6, ELOVL1, IFI27, AMPD3, AKR1B1, PARP6, TIPARP, GAB2, BTF3P11, ARHGEF2, CTNNAL1, MEF2A, FYN,
QPCT, ELF5, HBEGF, PDZD2, DOCK9, SCGB1D2, IDI1, CLCN7, GUSBP3, CXCL8, SWAP70, WIPI1, SIK1, DKK1, KHDRBS3, CHD7, NCF1C, KCNK12, ADAMTS1, CD79B, PPP1R15A, TCL1A, TMEM131L, PMAIP1, YPEL5,
PCNA, BTG2, PLCB4, BMP2, IL6ST, ID3, RRAGC, SEPTIN8, MGAM, MAP4K4, MVP, UGT2B28, RGS16, ANO1, APOLD1, STAT1, NFASC, HERC2, IFIT1, S100A7, TNFRSF21, KCNK3, NCOA3, RIPK2, NRCAM,
PGLYRP1, MKNK2, ARHGEF7, SCGB2A2, MCM2, NNMT, USP6NL, KLF2, VPS13C, PLA1A, WIPF1, PABPC4, CDA, ERG, PRTN3, SLC38A2, TLE1, MAGEA3, PNISR, GPI, TASOR2, PSMA7, COCH, STAG3, PLPP2,
PPFIBP2, RETN, JMJD6, RUNX1, COL4A3, LONP2, TMEM45A, SUSD6, MBNL2, FIS1, ASXL2, MET, SORBS3, LEF1, CYFIP2, SCD5, HTATIP2, HNRNPA1, MT1F, GREM1, TOP2B, TPCN1, SLC31A2, NPC1, UBR4
